LJP006 A549 24H-PHA-793887-10
Homo sapiens, Enrichr library LINCS L1000 Chem Pert

Set type: genes differentially expressed after treatment with a drug or compound
Resource: https://clue.io/

Up-regulated or higher (125):
MXRA5, SLC30A1, KLF9, RAMP1, HSPA4L, TXNIP, GADD45A, F13A1, MT1M, H4C8, CDC50B, FJX1, GLUL, CFB, S100A2, FOSL1, JAG1, SERPINA3, SDC4, PPIF, TOB1, MT1G, CD9, BHLHE41, LOC728855,
ADIRF, EXOSC4, PLEKHF2, TKTL1, ADO, EDNRA, MAF, LCP2, CRYBG1, RIOK3, GSTT1, RNF139, GATA2, RSL1D1, RNMT, RALGDS, BCL10, MMP10, HBEGF, PRKAR2B, ACSL3, SYBU, TPST2, GSTM3, SESN1,
STK17A, MT1H, TSPAN7, GNA13, CD86, MT1F, CTTN, SULF1, PALLD, DUSP14, ALB, ATP6V1C1, CFI, CXCR4, DNAJC6, BCL6, BAG5, PRR7, OLFM4, PDGFC, GPM6B, SAMD4A, DSP, SPTLC2, UTP14A,
STK26, NACC2, RAI2, SNN, MAOA, POSTN, NR4A2, MT2A, GFOD1, MT1X, VAMP8, ACKR3, XIST, GCLC, MT1HL1, SPON1, SNAI2, GRAMD2B, PPT1, LIMK2, NXN, PMAIP1, ZNF468, SOWAHC, COL11A1,
LGALS4, MT1E, BRINP3, LOC283683, MS4A4A, CXADR, GPR183, DUSP7, PRDX2, A2M, AREG, BEX4, ELL2, HMOX1, TRPS1, ABAT, MPPED2, MPO, SELENOP, CCDC92, CCL8, DR1, CELF2, REG1A, WFDC1

Down-regulated or lower (170):
ADAM10, ADGRG2, AGR2, AK1, AKR1C1, AKR1C2, AKR1C3, ALCAM, ALDH1A1, ALDH3A1, AMIGO2, ANP32E, ANXA1, AQP3, ASF1B, ASPM, ATP1B1, AURKA, AURKB, BIRC5, BNIP3L, BRCA1, BUB1, C4BPA, CA12,
CACNA2D2, CARHSP1, CAV1, CCNA2, CCNB2, CCNF, CD24, CDC20, CDC25A, CDC25B, CDC6, CDCA3, CDK1, CDK19, CDKN3, CEACAM5, CEACAM6, CENPA, CENPU, CEP15, CEP55, CFH, CHI3L1, CIT, CLTA,
CMAHP, COL1A2, COL5A2, CRIP1, CYB5R2, CYBA, DCN, DLC1, DLGAP5, DPYSL2, ECT2, EGFR, ERBB2, ESPL1, ETV1, EZH2, FADS1, FAM13A, FGB, FKBP11, FOXM1, FXYD2, GALE, GINS1, GINS2,
GLRX, GNE, GTPBP8, HAVCR1, HBB, HJURP, HMGB1, HMMR, HOXB7, HOXC6, HPGD, HSD17B11, ID2, IGF2BP3, IGFBP4, ITM2A, KIF11, KIF14, KIF20A, KIF23, KIF4A, KLF2, KPNA2, LAMP5, LDHB,
LUM, MAD2L1, MALL, MAP7, MCM3, MCM7, MELK, MET, MKI67, NCAPG, NCAPG2, NDC80, NEFH, NEFL, NEK2, NETO2, NIBAN1, NMI, NPY, NPY1R, NRP1, NTS, OAS1, PBK, PIMREG,
PLK1, POLD4, POLE2, PON3, PPP2R3C, PRC1, PSIP1, PSMG1, PTN, PTTG1, RDX, RGS2, RHOBTB3, RNASEH2A, RRM2, SLC26A2, SMC4, SNAP25, SPAG5, SPC25, SRSF3, STAT1, STEAP1, STMN1, SYT1,
TFPI, TMPO, TNFAIP6, TOP2A, TPM1, TPM2, TPM4, TPX2, TSPAN13, TTK, TUBB, TUBB4B, UBE2C, UGP2, VAV3, VCAN, VRK1, YKT6, ZBTB38, ZWINT
